CPC013 HT29 6H-s1216-10.0
Homo sapiens, Enrichr library LINCS L1000 Chem Pert

Set type: genes differentially expressed after treatment with a drug or compound
Resource: https://clue.io/

Up-regulated or higher (56):
ACOX1, ANXA2P2, APOE, APOOL, ASS1, ATP6V0A1, ATXN2L, BCKDHB, CAPN9, CASQ2, CBLL1, CDH6, CDK10, CDKL3, CHRNA2, COCH, CPSF7, CYP1A2, DCAF11, DECR2, DICER1, DMAC2, DOCK6, DPT, DYNC1LI2,
EID1, F3, FEN1, GPRASP3, HSPA1L, HUS1, ID3, ID4, IGF2R, IGFALS, KBTBD11, MSX1, NEU2, NOS2, NOTCH2, NPHP4, NR3C1, NRXN2, OGT, OLFML2B, PHC1, PTMA, RADX, RASGRP2, SEPTIN6,
TAF1D, TCF12, TG, TGFB2, TMEM156, TP53AIP1

Down-regulated or lower (150):
ABCC8, ABCF1, ADAM22, ADAMTS7, ADCY10, AICDA, ALX3, AMDHD2, ANGPTL2, ANXA11, ANXA5, AQP1, ARHGAP35, ARID5B, ARL4D, ARPC2, ASMT, ASMTL-AS1, ATP2B3, ATP6V1C1, ATXN7L1, AURKA, BCLAF1, BECN1, BHMT,
BMS1, BNIP3L, CA4, CACNB1, CALU, CARMIL1, CASP10, CASP3, CCN2, CCR9, CCT8, CD180, CD6, CERS4, CHI3L1, CHIC2, CHRNG, CLEC16A, CLIP1, COL6A1, COL8A1, COL9A2, COPS8, CPM, CREBBP,
CREBZF, CSH1, CTF1, CTRL, CYLD, CYP27B1, CYP3A43, DAP, DAXX, DDIT4, DDX19A, DENND1C, DHRS2, DMAC2L, DNAJA3, DNAL4, DNM1, DPF2, DPYSL3, DUS1L, EED, EGFL6, EGFR, ELAC1, EML3,
ESR1, EVL, FAM149A, FAM149B1, FCHSD2, FFAR3, FGFR2, FKBP4, FOXC2, FOXG1, FTCD, FUT3, G3BP1, GGA2, GJB1, GLUD2, GNG11, GNPDA1, GOSR1, GYS1, GZMA, HCG4B, HDAC6, HEG1, HFE,
HIKESHI, HROB, HSD17B11, ICAM1, ICAM3, IFNA2, JADE2, JMJD6, JPT2, KAT6A, KIF14, KLHL21, LAP3, LIPA, LPGAT1, LRRC15, MAP2K5, MAPKAPK2, METRN, MNAT1, NNT, NPRL2, NUS1P3, NUSAP1, OSGIN1,
OXA1L, PAX8, PAXBP1, PLCB3, PLSCR3, PPAT, PPP1R17, PRPF31, PSMD2, PSPH, PTK2B, RECK, SESN1, SGCB, SH3BP5, SKIC2, SMNDC1, SORBS3, SPAG7, STAT3, STAT5B, TMCO1, TSR3, TWF2, ZNF586
